Gene list: CPC008 A375 6H-ncgc00165188-01-10.0
Species: Homo sapiens
Database: Enrichr library LINCS L1000 Chem Pert
Set type: genes differentially expressed after treatment with a drug or compound
Resource: https://clue.io/

Up-regulated or higher (98):
IGFBP1, CDC14B, COPZ2, GTF2E2, GLP2R, IFI44L, ENPP1, ACAT2, AURKA, ATP2B2, ALAD, DRD1, ZXDB, CLEC16A, CYP51A1, HSPG2, CACNA1C, FN1, EPOR, ZNF91, PPBP, CCDC59, USP22, MTF2, TLCD3A,
BIRC2, PTPRF, GFUS, CCNA1, CFH, CA12, GULP1, NABP1, C6orf62, SHTN1, PREPL, FBXL12, DLEC1, ALAS1, TRAM2, AGO2, ARHGAP28, APMAP, IGHM, CEP170, CAPN9, CCND3, GTF2H2B, ATOSB, CD8B,
CNOT8, ZNF821, C1QB, MIA2, NR0B1, UBE2C, OGT, FAM182B, DERA, ATP6V0A1, ABRAXAS2, PRCP, DPM2, CMAS, CEP57, C1QA, KCNK1, VPS50, CEP68, COPS8, ITGA2, ITGB4, C11orf71, ANKRA2, CLU,
APOE, TMEM230, IGFBP2, CCDC91, PGRMC1, ANKRD26, LILRB3, GTF2H3, APBB2, EIF4E2, NR0B2, STUM, SMG7-AS1, PSMG1, ZNF586, ARIH1, CSTF1, ENSA, COL18A1, ISG20, DECR2, AHCYL2, EPS8L1

Down-regulated or lower (107):
- CNOT7 (CCR4-NOT transcription complex subunit 7)
- RFX5 (regulatory factor X5)
- PSPH (phosphoserine phosphatase)
- HFE (homeostatic iron regulator)
- IL1B (interleukin 1 beta)
- TSPAN3 (tetraspanin 3)
- ADNP (activity dependent neuroprotector homeobox)
- TRIB1 (tribbles pseudokinase 1)
- ZNF79 (zinc finger protein 79)
- FMO2 (flavin containing dimethylaniline monoxygenase 2)
- H2BC8 (H2B clustered histone 8)
- FXYD7 (FXYD domain containing ion transport regulator 7)
- FAM50A (family with sequence similarity 50 member A)
- RBM6 (RNA binding motif protein 6)
- ALMS1 (ALMS1 centrosome and basal body associated protein)
- AGK (acylglycerol kinase)
- LYRM1 (LYR motif containing 1)
- ZNHIT1 (zinc finger HIT-type containing 1)
- RINT1 (RAD50 interactor 1)
- POLR1HASP (POLR1H antisense, pseudogene)
- NR2C2 (nuclear receptor subfamily 2 group C member 2)
- APOBEC1 (apolipoprotein B mRNA editing enzyme catalytic subunit 1)
- DUSP1 (dual specificity phosphatase 1)
- HS6ST1 (heparan sulfate 6-O-sulfotransferase 1)
- ZNRF4 (zinc and ring finger 4)
- ALG12 (ALG12 alpha-1,6-mannosyltransferase)
- EVA1B (eva-1 homolog B)
- ZNF638 (zinc finger protein 638)
- FAT1 (FAT atypical cadherin 1)
- NRAS (NRAS proto-oncogene, GTPase)
- TBC1D31 (TBC1 domain family member 31)
- H2AC16 (H2A clustered histone 16)
- ACTG1 (actin gamma 1)
- GABPB1-IT1 (GABPB1 intronic transcript)
- CASP6 (caspase 6)
- TIAM1 (TIAM Rac1 associated GEF 1)
- GATA3 (GATA binding protein 3)
- CYP2A7P1 (cytochrome P450 family 2 subfamily A member 7 pseudogene 1)
- LAGE3 (L antigen family member 3)
- DTX3 (deltex E3 ubiquitin ligase 3)
- CCDC28B (coiled-coil domain containing 28B)
- PRDX6 (peroxiredoxin 6)
- EBP (EBP cholestenol delta-isomerase)
- ZNHIT6 (zinc finger HIT-type containing 6)
- FEV (FEV transcription factor, ETS family member)
- ZNHIT3 (zinc finger HIT-type containing 3)
- APPBP2 (amyloid beta precursor protein binding protein 2)
- RPAP1 (RNA polymerase II associated protein 1)
- BBS9 (Bardet-Biedl syndrome 9)
- GFRA3 (GDNF family receptor alpha 3)
- ARHGAP26 (Rho GTPase activating protein 26)
- ZZEF1 (zinc finger ZZ-type and EF-hand domain containing 1)
- GAR1 (GAR1 ribonucleoprotein)
- DBH (dopamine beta-hydroxylase)
- RUVBL1 (RuvB like AAA ATPase 1)
- NR2E1 (nuclear receptor subfamily 2 group E member 1)
- SESN1 (sestrin 1)
- ZRSR2 (zinc finger CCCH-type, RNA binding motif and serine/arginine rich 2)
- ZSCAN12 (zinc finger and SCAN domain containing 12)
- IQSEC3 (IQ motif and Sec7 domain ArfGEF 3)
- H3C8 (H3 clustered histone 8)
- CXCR6 (C-X-C motif chemokine receptor 6)
- APOBR (apolipoprotein B receptor)
- EPHA3 (EPH receptor A3)
- PRR5 (proline rich 5)
- HTR3A (5-hydroxytryptamine receptor 3A)
- ZSCAN16 (zinc finger and SCAN domain containing 16)
- SNHG20 (small nucleolar RNA host gene 20)
- HPN (hepsin)
- ASMTL (acetylserotonin O-methyltransferase like)
- NPRL2 (NPR2 like, GATOR1 complex subunit)
- AKT1 (AKT serine/threonine kinase 1)
- EPAS1 (endothelial PAS domain protein 1)
- ZNF93 (zinc finger protein 93)
- ZPBP (zona pellucida binding protein)
- MSH6 (mutS homolog 6)
- ZNF84 (zinc finger protein 84)
- LDLRAP1 (low density lipoprotein receptor adaptor protein 1)
- ATF7IP (activating transcription factor 7 interacting protein)
- DNAH9 (dynein axonemal heavy chain 9)
- ZSCAN2 (zinc finger and SCAN domain containing 2)
- DTX2 (deltex E3 ubiquitin ligase 2)
- C2 (complement C2)
- KCND3 (potassium voltage-gated channel subfamily D member 3)
- AP1M2 (adaptor related protein complex 1 subunit mu 2)
- GRIN1 (glutamate ionotropic receptor NMDA type subunit 1)
- BCL6 (BCL6 transcription repressor)
- GNPAT (glyceronephosphate O-acyltransferase)
- CAMK2B (calcium/calmodulin dependent protein kinase II beta)
- ZNF839 (zinc finger protein 839)
- ZYX (zyxin)
- DOCK9 (dedicator of cytokinesis 9)
- PCM1 (pericentriolar material 1)
- TFDP1 (transcription factor Dp-1)
- SLITRK2 (SLIT and NTRK like family member 2)
- PRB1 (proline rich protein BstNI subfamily 1)
- EFCAB11 (EF-hand calcium binding domain 11)
- FERMT2 (FERM domain containing kindlin 2)
- CMKLR1 (chemerin chemokine-like receptor 1)
- NOC2L (NOC2 like nucleolar associated transcriptional repressor)
- ZP2 (zona pellucida glycoprotein 2)
- TDRD3 (tudor domain containing 3)
- EIF1AX (eukaryotic translation initiation factor 1A X-linked)
- ZNF787 (zinc finger protein 787)
- CTSE (cathepsin E)
- CCNL2 (cyclin L2)
- ACOT7 (acyl-CoA thioesterase 7)
